Organism: Homo sapiens
Source: Harmonizome dataset LINCS L1000 CMAP CRISPR Knockout Consensus Signatures
Set type: gene perturbation
Association: gene-gene associations by differential expression of gene A following perturbation of gene B
Measurement: gene expression by L1000 assay

Increased expression (250):
GAPDH, DNAJA3, HSPA1A, JMJD6, CRYAB, RHOBTB3, AKR1B1, BST2, AMDHD2, SFRP1, PLK2, NEAT1, SULT1C2, CITED2, FOSB, LGALS3BP, DUSP5, TNFSF10, TM9SF3, HMOX1, SERPINB2, BMP2, TFPI2, BTG2, IFI44L,
CAPN3, SPINK1, ZNF91, CADM1, PEG10, TNFRSF12A, PFKP, TBX3, PPP1R15A, WSB1, SPATA20, JUNB, MET, AKR1B10, EGR1, ATF3, CD70, SOWAHC, KLF6, ID3, PFKL, TENT5A, PACSIN2, DNAJB2, MXRA7,
MICAL1, RBM34, GNA11, IFIT3, ATP6V1E1, DHRS2, SLC39A14, VPREB1, FSTL3, MVP, BIK, PRSS21, ESF1, GSDME, NR4A1, CTSA, ENAH, RNF167, PGGHG, P4HA2, H2BC12, IER5, CDC37, NAV2, AMIGO2,
EIF5B, MPHOSPH8, CDKN1A, BIN1, DDIT3, PRSS23, GBP2, ACO2, HSPB8, H2BC5, ANO10, ADAM10, MYOF, PILRB, RBPMS, PDZK1IP1, CRISP3, KCNJ16, ANKRD10, TRIP6, LIMA1, DNAJA1, PTGER4, CHEK2, TNFSF9,
HAVCR1, IGLL1, CLSTN2, NVL, DUSP1, TNFRSF10B, CD19, LHFPL2, PKD1P1, IFI6, CDK18, FN1, ABCC3, PLAAT3, KDM5A, APOL1, OFD1, TUG1, KANK1, ATP13A1, SIK1, ITGA3, NBL1, IKBKE, MARCHF6,
ADIPOR2, ANGPTL4, PSCA, EIF2S3, PDE4DIP, IRF1, AP3D1, LIF, SPR, NPIPA1, GSTP1, RSRC2, CD74, FADS3, SIRT7, P3H2, IGF2R, GGT1, HOXC10, SAT1, DYNC1LI2, BBX, COL4A6, ADAMTS5, PPAN,
PNN, APOBEC3C, PLXNB2, TSPYL2, TRIB1, ZNF394, TSC22D1, SENP6, SOD2, BRPF1, UBE2G2, PROCR, MAFF, GADD45B, GOLGA4, MLLT11, SLC38A1, RGS20, ZMAT3, TUBA4A, MYC, QPRT, SLC16A1, MCM2, ANKLE2,
BECN1, CCDC86, RSRP1, MED15, GATAD1, HSP90AB1, CSF1, TIMM22, OAS1, ZBTB38, RNF128, GALNT14, GOLGA8A, DDT, EIF3D, HBEGF, GAREM1, FAM50A, MYH9, CTSL, THOC2, NEU1, IGF2BP3, DEFB1, HACD1,
CXCL10, NFKBIA, GPX3, TCF15, ADAMTS1, CGA, DUSP2, LTK, CA12, XIC, XAF1, TRMT1, CNPY2, PGF, KLK1, MX1, SMAD7, DOHH, TRIO, PTK2, ZMYND8, VGLL4, GYS1, NUMA1, SLC26A2,
CACNA1A, MRC2, C1S, E2F2, EIF2AK3, DLX2, PDZD2, RSL1D1, SEMA3C, ISG15, TPTE, STK39, PWP2, ABHD4, PDHA1, CLUH, AXL, AMPD3, PHB1, MT1E, RGS2, PHLDA3, ZC3H12A, IPO13, HSP90AA1

Decreased expression (249):
USP7, HOPX, CSTA, AQP3, CD200, S100A8, ACAT2, TMSB15A, S100P, LYZ, ASPN, DPYD, NEBL, RPS4Y1, S100A9, DNMT3A, IGFBP2, LGALS13, PCP4, TFF1, FGFR3, GREM1, CD302, FRZB, CEMIP,
MREG, THY1, FCGR2B, RPS6KA2, CPA3, AQP9, BGN, HBB, MNDA, ANOS1, GCA, MLF1, HLA-DQA1, SELL, CD300A, RAB25, RAPSN, VSNL1, HSD17B6, HMGB3, GIMAP6, RTN1, ESR1, TPPP3, LZTFL1,
NELL2, STEAP1, ALCAM, CCNB1, SDC2, CD52, CLIC5, SAMSN1, FAR2, CCL21, TACSTD2, KRT15, ANXA1, SPINK5, PLN, FADS1, ELOVL6, CD93, TMEM231, CFH, DOK5, COL10A1, NEDD9, RAPGEF5, CHI3L1,
GLOD4, DCN, SRGN, CCL19, ATXN1, INSIG1, PBX1, MSMO1, SPA17, PSIP1, SYBU, CDCA4, PLEK, CD36, TYROBP, HADHA, IRF6, SPARCL1, MAP2K6, ALOX5, CRIP2, SERINC5, DOCK4, CYP2B6, SEC24D,
SERPINB9, ECT2, GSTA4, DHRS9, CP, TRIM2, SDC1, LTBP1, FCGR2A, CD2, ACTA2, SELENBP1, POLE2, CFD, LRRN3, TMEM47, HPGD, SNCAIP, FASN, VCAN, ESRP1, CYP1B1, RUBCNL, RLN2, TNC,
DHCR24, WDR7, MS4A4A, GGH, SOSTDC1, HGSNAT, CCDC85B, MMP12, RGS4, CYB5A, LSM5, PELI1, CDH3, EMP2, CD8A, ARNT2, PPA2, CYTIP, NR2F1, PEX2, COX7A1, ICAM2, HS3ST1, SPINT2, TSPAN7,
CFI, CKS1B, CCR2, CXCL14, GCHFR, PUF60, MOXD1, CLEC7A, MDFIC, PODXL, KRT13, NREP, TMEM204, EFHC2, RAD51AP1, LCK, RNASE6, SCD, PLCB1, SLC47A1, CEACAM5, NEK2, LY86, TFF3, MARCKSL1,
RLIG1, PRPF4, ABHD10, DYNLT3, CETN2, ZNF226, FAM171A1, CPOX, ZCCHC10, DLGAP5, RGS10, TMPO, SUB1, LDB2, DDHD2, ALDH5A1, MANSC1, RAMP1, MYO5C, COPS4, HLA-DOB, PRKACB, SPARC, GRB14, ADH1B,
RMI1, GIMAP4, FECH, TM6SF1, TADA2A, ACYP2, SERPINF1, S1PR1, RBM8A, HSD11B1, ITGA4, ADGRF5, KDM5D, FDPS, PLGRKT, ID4, ALDOC, GRAMD1C, NCAPD3, NNMT, HYAL1, HMGB2, NTRK2, DPYSL3, ANXA6,
OIP5, GUCY1B1, DCXR, SPCS3, CENPU, IFT52, ANKS1B, ST6GAL1, RUFY3, ATG3, SNX11, THBS1, THBS2, TMEM176A, CDC42EP3, RGS5, DACH1, MYH11, CALML4, PRKCA, AGA, TYRP1, TEK, SAP30

Set: UCHL1
ubiquitin carboxyl-terminal esterase L1 (ubiquitin thiolesterase). The protein encoded by this gene belongs to the peptidase C12 family. This enzyme is a thiol protease that hydrolyzes a peptide bond at the C-terminal glycine of ubiquitin. This gene is specifically expressed in the neurons and in cells of the diffuse neuroendocrine system. Mutations in this gene may be associated with Parkinson disease.[provided by RefSeq, Sep 2009] (NCBI Entrez Gene Database, 7345)
Link: https://ncbi.nlm.nih.gov/gene/7345
